# G6PC2

Organism: Homo sapiens
Source: Harmonizome dataset LINCS L1000 CMAP CRISPR Knockout Consensus Signatures
Set type: gene perturbation
Association: gene-gene associations by differential expression of gene A following perturbation of gene B
Measurement: gene expression by L1000 assay

Increased expression (250):
VDAC1, RPS4Y1, GPX3, EIF1AY, RARRES1, PLA2G2A, KDM5D, IGF1, C7, HOPX, APOD, PCNA, KRT7, DES, PLK1, SPARCL1, TNNT1, CLIC5, CPE, DDX3Y, SELENOP, CREB3L2, CHRDL1, KIF14, LPCAT1,
VSIG4, TMEM100, SERPING1, ADGRG2, RPIA, SERPINA3, YBX3, ITM2A, SFRP1, ACTA1, GRB7, CRIP2, CFD, ANOS1, CAV1, MT1HL1, ST6GAL1, JAM2, MYH11, ACTC1, CAV2, CD9, AQP3, SLC6A14, SCRG1,
LYVE1, CDC123, PLN, PDE4B, OXTR, LMO3, MT1H, TENT5A, MEF2C, OLFM1, NFIB, ZBED2, NEBL, CNR1, ELK3, C14orf132, CYTL1, SNRPB, NSDHL, ACTG2, BAG3, NPY1R, ADH1B, NME1, FAM3C,
EPHB3, IMPDH2, UBE2S, CMAHP, USP9Y, MT1E, RFC2, MT1X, ELOVL4, SLC24A3, DMTF1, MT1G, PRMT1, RGS5, C1QB, CCL21, GAS1, AGPAT5, S100A14, SLC1A1, SPRED2, STOM, TFPI, YIPF5, HOMER1,
GRB14, TUBD1, SRSF1, ARHGEF10, PRDX1, SOX11, MYL2, SGCG, COQ8A, PDIA6, DCHS1, FGF9, AKR1B10, SHMT1, MMRN1, CDO1, SYNM, SASH1, THOC7, TIMP4, IGFBP2, A2M, RHOA, LARP4B, SMPX,
KLHL41, SYBU, GNAS, UBE2G2, XPO7, SCNN1A, L1CAM, PKIA, ADGRF5, PCSK1, LRRC2, CALCRL, CKM, TRIP13, SHCBP1, MS4A4A, CCND2, MRPL39, PCDH9, MBOAT7, CRYBG1, KDELR1, G3BP1, RFTN1, FABP4,
GPD1L, FBXO5, BMP6, C9, DCX, GSTT1, TENT4A, BCHE, SLC39A6, ORC1, CRP, VPS4B, MYOT, RUNDC3B, BSG, STAB1, EDN3, SCAF4, NETO2, ATP1A1, TMEM70, FLRT3, SLN, PGAM1, MCM10,
GPHN, PODXL, DTNA, PDLIM3, IGFBP5, SFTPB, BRCA2, GRHPR, TNNI1, IL33, SLC27A2, PALMD, ALOX15B, HEY2, KLK5, CRABP1, TSPAN7, ERF, HSPA14, MKI67, RABAC1, PBX1, ELF5, CSRP3, CELF2,
TFPI2, MTUS1, CYFIP1, SPC25, OGN, ISOC1, NOL3, NT5DC2, P4HB, MARCO, KIF11, SCEL, HMGB1, FMO2, CRYAB, RBPJ, AKAP12, CHGB, SF3B5, USP6NL, PARPBP, CKMT2, IFRD2, PMCH, YME1L1,
MANF, CDCA3, SCAND1, KIF20A, CEP72, SIVA1, ACAT1, MACROH2A1, DBNDD1, NR3C1, HSPA13, QRSL1, ATP8B4, NINJ1, ID3, SCGB2A2, MMP10, GMDS, NOVA1, MYCN, ESD, NLGN4Y, BCAT1, CXCL5, MYL11

Decreased expression (249):
LEF1, XIC, STC2, CXCL8, LGALS2, MAGEA3, MICAL2, LTF, FGFR3, ADD3, CHST2, CTSZ, MMP11, PGGHG, IL7R, SNAI2, PRAME, SPON2, COL1A2, LOX, PLBD1, TNFAIP3, PLIN2, LCN2, PPM1H,
SELL, SERPINA1, FTH1, LRRC15, G0S2, PRKAR2B, C2CD5, S100A12, FOXF2, TRPV2, DCT, GUCY1A1, PDZK1IP1, LY75, PLXNC1, GPM6B, ITGAM, SHTN1, COL5A2, DYRK3, SLC4A4, CLEC7A, FCN1, DDIT3, SERPINI1,
EPCAM, FGR, COL11A1, UTP14A, TFRC, RIN2, PIGB, ACP5, ALDH2, LGR5, CDC42, SIDT2, CORO1C, RGS1, PLOD2, LTBP1, CASP1, GLIPR1, INHBA, CKAP4, SRC, RNF19B, TOB1, S100A2, SORT1,
ADAM10, VCAN, ITGBL1, PLEKHA5, RASGRP1, PLAAT3, HIC2, UROD, FSTL1, SOX9, CTSK, HBZ, DACT1, WLS, WSB2, PITX3, ADRB2, HOXC10, DNAJA3, HOXB7, TRIB2, ASNS, CPB1, NAV3, RGS4,
ACSM3, BIRC3, CD83, CEBPG, HMOX1, RIPOR2, RAP2B, RAB29, SLC6A8, PRDX2, TNFRSF14, RAB32, TYR, MMP9, DNAJC15, SPATA20, FN1, PIR, CISD1, CX3CR1, ERBIN, AGT, DCK, NLRP2, MITF,
GOLIM4, TNFSF4, P2RX5, SLC2A1, NFE2, MINK1, SLC7A11, KRT19, COL4A5, TRIB3, TAX1BP3, GJB1, TNFAIP6, NUSAP1, MFAP3L, PRKCB, FEZ1, CST7, COL6A3, CDKN2A, MTCL1, DENND5A, OGFRL1, MID1IP1, TCIRG1,
ADAM12, MNDA, CLGN, LRRC8D, MAGEA1, SLC7A7, WARS1, COL5A1, LYN, MSN, RHOBTB3, DAAM2, H2BC12, QPCT, ATF3, FPR1, FST, SMC1A, MMP14, MDK, LPAR1, OLFM4, CCR7, STK10, COL6A1,
CRISPLD2, CAVIN3, EFHD2, KLF2, TSC22D1, DERA, GSTM3, MANSC1, TYMP, FOSB, ADCY7, CSTA, SERINC5, GTPBP8, PDZRN3, POLR2D, BBX, LGALS13, SELPLG, BICC1, TGFBI, SELENBP1, PLA1A, CLCN3, HCP5,
PICALM, ARPC1B, CAPN3, PMEL, FCER1G, RCAN1, GPR183, DKK1, PPBP, ORM1, BTBD3, SSX1, NDN, NCF2, MOCOS, MAGEB2, SLC16A6, CDKN1A, IFI30, MAP4K4, GATM, PF4, KDM6A, CYP4B1, DYNC1I1,
VCAM1, HERPUD1, ALAS2, PLAUR, MAGEA12, COL3A1, PRF1, S100A4, FBN1, EPHA4, MAF, KDELR3, STEAP1, TALDO1, MAPK1, FGL2, TBL1X, STK38, FOLR1, SERPINH1, ADAMTS2, HSPA1A, RIN3, BTN3A3

Link: https://ncbi.nlm.nih.gov/gene/57818
